Brown4 Module Eigengene Expression Profile Across Striatal Astrocytes Of R6/2 And Q175 Mice PMID31619545
Homo sapiens, Enrichr library HDSigDB Human 2021

Study: PMID:31619545
Set type: gene signatures collected for Huntington's disease research
Resource: https://www.hdinhd.org/

Genes (84):
ADAM23, ADGRL1, AJAP1, AKAP6, AP1S2, ARHGAP26, ARHGDIB, ARL15, BRAF, BTBD8, CA11, CAMSAP1, CAP1, CAP2, CD68, CDK5R2, CERS6, CHRFAM7A, CHRNA7, CNKSR2, DCAF6, DLGAP4, DMTN, DYM, ELFN2,
ELK1, ELMOD1, EPHA7, FCHO1, FLRT3, FNIP1, FOXP2, FRRS1L, GLCCI1, GPHN, GRIA1, GRIK3, JAKMIP1, KCNH5, KCTD16, LINGO2, LRRN2, MINK1, MPPED2, MRTFA, MRTFB, MSH3, NMNAT2, OPA1, PALM,
PIP5K1C, PLCL2, PPP1R13B, PRICKLE1, PTPRJ, RBFOX1, RBFOX3, RBMX, RERG, RUNDC1, SEMA3E, SENP2, SERPINA9, SLC35D3, SLC38A1, SLC39A10, SLITRK4, SP9, ST6GAL2, STOX1, STXBP1, SYN3, TBCK, TTC3, TTL,
UBTF, WDR89, ZBTB7A, ZC3H12B, ZNF239, ZNF280B, ZNF341, ZNF385B, ZNF407
